Organism: Homo sapiens
Source: Enrichr library LINCS L1000 Chem Pert
Set type: genes differentially expressed after treatment with a drug or compound
Resource: https://clue.io/

Up-regulated or higher (173):
AAK1, ABCC6, ABCC8, ABI2, ADAP1, ADCY2, ADGRB1, ADH5, ADRA1A, AGPAT1, AK2, AKAP13, AMZ2, AP1M2, APEH, ARID4B, ARIH2, ARPC2, ASB4, ASRGL1, ASXL2, ATG9A, ATP2B2, ATP2C1, ATP6V0A2,
AZGP1P1, BBS4, BTF3P11, C2CD5, C5, CA14, CAPZA2, CBLL1, CCDC25, CCHCR1, CCL17, CCL25, CD4, CD58, CD86, CDC40, CDH3, CDHR1, CDK10, CDKN2A, CEP76, CETN1, CFAP68, CLEC4A, CLN5,
CNOT3, CNOT8, CNTNAP2, COQ8A, CPA4, CPD, CREB3L1, CRTC3, CRY2, CUL9, CYLD, DCAF10, DNAI2, DNASE1L1, DNTTIP2, DUOX2, EBAG9, ECEL1, EDA, EDA2R, EIF4B, EPOR, ERC2, ERLIN1, ESR1,
FBXL12, FBXO24, FBXO9, FRMPD1, GAS2, GDI2, GRID2, GYS1, HDC, HEBP1, HEY1, HFE, HHEX, HNRNPH2, HSD17B11, IGKC, ITGA4, JUN, KBTBD2, KCNN1, LOXL1, MAIP1, MARS1, MNAT1, MSX1,
MYO1F, NALF2, NPEPL1, NQO2, NUP214, NVL, OGT, PCDH7, PKLR, PLCE1, PLOD2, PLP1, PLS3, PLSCR2, PLSCR4, PLTP, PLVAP, PLXDC1, PLXNA1, PLXNB1, PODXL, POLR2J, POLR3F, POP5, PPP1R14B,
PRX, PTK2B, PWP1, RBMX, REEP4, RFPL2, RFX1, RGS5, RIMS2, RNASEH2A, RPA1, RPL18, RPL31, RREB1, SERPINB13, SERPINB3, SIKE1, SLC22A1, SLC22A5, SLC27A3, SLC29A1, SLC30A10, SLC35E1, SLC35E2A, SLC38A6,
SLC38A7, SLC3A2, SNAPC3, SOD2, SOX11, SPINK2, SPN, SPPL2B, SQLE, SRC, SRGN, SRPK3, SSTR3, STX1A, SZRD1, TRIM13, UBQLN2, WNT7A, WSB2, XYLB, ZSWIM1, ZWILCH, ZWINT

Down-regulated or lower (26):
- AGPAT1 (1-acylglycerol-3-phosphate O-acyltransferase 1)
- ALDH3A1 (aldehyde dehydrogenase 3 family member A1)
- ANK2 (ankyrin 2)
- ARHGAP19 (Rho GTPase activating protein 19)
- ARHGAP22 (Rho GTPase activating protein 22)
- BABAM2 (BRISC and BRCA1 A complex member 2)
- CALU (calumenin)
- CAPG (capping actin protein, gelsolin like)
- CCL5 (C-C motif chemokine ligand 5)
- CEP85 (centrosomal protein 85)
- COPB2 (coat protein complex I subunit beta 2)
- DDR1 (discoidin domain receptor tyrosine kinase 1)
- ENDOU (endonuclease, poly(U) specific)
- FAM50A (family with sequence similarity 50 member A)
- FAT1 (FAT atypical cadherin 1)
- FEZ2 (fasciculation and elongation protein zeta 2)
- GABRR2 (gamma-aminobutyric acid type A receptor subunit rho2)
- IL12A (interleukin 12A)
- KIF18B (kinesin family member 18B)
- MAPKBP1 (mitogen-activated protein kinase binding protein 1)
- MBD3 (methyl-CpG binding domain protein 3)
- NRF1 (nuclear respiratory factor 1)
- NTRK2 (neurotrophic receptor tyrosine kinase 2)
- PNLIPRP2 (pancreatic lipase related protein 2 (gene/pseudogene))
- PTPRK (protein tyrosine phosphatase receptor type K)
- SEC63 (SEC63 protein translocation regulator)

Gene set: CPC006 A673 6H-chr 2797-80.0
